Organism: Homo sapiens
Source: BioGRID ORCS
Library: Toronto Knockout version 3 (TKOv3) (CRISPRn, knockout, Cas9)
Format: Pool, positive and negative selection
Genes scored: 17929
Analysis: DrugZ
Hit criterion: Score.1 (Z-score) < -7.0 OR Score.1 (Z-score) > 7.0
Study: Park JM (2023), PMID 37047518

Hits (1875):
ABCC1, TDP2, FZR1, RAD51D, CCNA2, RAD51B, ZNF451, FOXM1, HDAC3, LacZ, LIG4, USP48, XRCC2, MPHOSPH8, UBE2C, VMA21, MAD2L2, XIAP, XRCC4, KPNA2, HEXIM1, UBE2S, KLHL15, TOP1, POLE4,
ANAPC7, STRAP, NAA25, NHEJ1, KIAA1586, DDX11, CAPRIN1, SAFB, HIRA, RPRD1B, DSCC1, KHSRP, PDS5B, NUDCD3, CHTF8, DHX9, PPP1R8, ATM, OTUD5, HROB, FEN1, CLCF1, XRCC3, LCMT1, ANAPC4,
RAD51, HGS, TP53BP1, NSMCE3, POLE3, RAD50, ESCO2, FBXO42, NAA20, IPO9, SMCHD1, ZMYM2, ATP6V1C1, DCP2, DBF4, KDM5C, PPM1G, ABCC6, RBM12, PPP4C, TFB2M, ESCO1, OGA, CLTC, SHLD1,
ERCC6L2, SKIC8, PPP6C, RBM14, SRSF10, H1-4, DCLRE1C, CSDE1, FCHO2, TEN1, PPP4R3A, PALB2, EWSR1, ATP6V1H, VMA22, RAD54L2, SMARCB1, PRKAR1A, EDC4, CRAMP1, NSMCE1, TCERG1, VPS37A, ATF7IP, PRKRA,
BRCA2, SCAP, PUM1, ATP8B2, RBSN, CDK2, CTDSPL2, CDCA5, SETD1A, CHD8, AGFG1, RAD54L, CMPK1, PAAF1, RABGEF1, NDE1, ADAR, AMBRA1, VDAC3, RB1, THNSL2, EHD1, PET117, MATR3, DOLK,
HUS1, VPS18, LRP10, ANKRD49, NRBP1, SFR1, EMC1, UIMC1, DICER1, PCBP2, CDC25B, UBR4, HEMK2, PCDHB3, OPRL1, KPNA3, ORC2, DEK, DYNC1LI1, WNK1, NDST1, MCM8, YARS2, LIN37, TSFM,
UBR5, TUSC2, HNRNPLL, VPS16, AP2S1, SACK1C, TIAL1, SIPA1, ANAPC13, STAG2, CIP2A, MCM9, PPIL1, DDHD2, PICALM, UBTF, HSP90AB1, B3GNT2, DNTTIP1, USP37, KDM8, RAD17, TSC1, SLC29A2, MCEE,
MDC1, TP53INP2, MND1, RASL11A, RBM39, ATP6V1F, GLA, PPIP5K2, CNOT3, PPP1R7, DNM2, CS, PPP4R3B, MGAT2, RECQL5, CCNB1, SETD2, SLC25A1, PCOLCE, FARS2, CENPL, CTNNBL1, SETDB1, DHX35, COG8,
CHERP, POLA1, CFDP1, KDSR, CELF1, PLCG1, EFCAB10, XPO7, POFUT1, MBTD1, CCNK, PCBP1, PPP2R5D, ZNF646, BBS1, MCM4, AEBP1, LYRM4, PTPMT1, DOK1, LSM7, MDH2, GNB1L, TMEM127, INTS5,
ZP3, SLC20A2, AAGAB, FIMP1, PSMC3IP, HIRIP3, TRIM26, SOD1, ATP6AP2, H4C6, RTEL1, PBRM1, SUGT1, RALGAPB, DCTN6, PMF1, KATNB1, CD9, SPATS2, RAB11FIP5, ABCD4, C11orf42, GGA2, VCPIP1, COA6,
ARL11, ANAPC1, ANTXR1, ADAM33, ILRUN, ANAPC15, CDC16, IL7, ABHD16A, CLEC4E, XPO5, PIK3C3, MTMR3, FAM216B, PYM1, CASKIN1, WDR25, TMX1, LARP7, TRIP4, TRIP12, ING3, RCOR1, PCM1, DIDO1,
XRCC6, FANCM, AVP, ATG5, BOD1L1, KDM3A, DHX15, ZRANB1, TACC3, RLIM, PPA1, UGCG, RNF8, RNPS1, BHLHE22, TULP3, DLGAP5, UNKL, CDS2, TLK2, GSDMC, TSC2, CABIN1, TNIP1, ZNF703,
RPRD2, PPP1R3D, ALG1, FIBP, SPIRE1, VDAC1, NKIRAS2, TNFAIP3, STAC3, XRCC5, CLSPN, INTS12, ZNF217, CIAO2B, RFT1, SPPL3, ZMYM4, EMC4, CDT1, CHMP6, DIS3L2, FBXO34, WDR7, RAD1, TRIT1,
BPIFB3, RABL6, DCT, USP9X, CDC50A, RBM6, MYCBP, FLYWCH2, UBA3, ZDHHC20, HAUS6, GAL3ST4, TIMM10, CCDC174, PTK7, ANAPC2, MAX, IGSF6, FHIP1B, UBE2L3, E2F8, CCDC154, DYNC2H1, MS4A6A, TOMM34,
CENPW, SLC2A5, FOXK2, NFATC2IP, CCDC146, VIRMA, TP53, LMNB1, BIRC6, RBM17, ZSWIM7, VTA1, FOXS1, HELQ, SUPT16H, RAD9A, BORA, SEM1, HASPIN, STRADA, GPALPP1, COL1A1, C2CD5, ANAPC5, RAD51AP1,
ATP6V1A, ATP6V0C, IVL, ARHGAP39, HELZ, TENT5C, ADIPOR2, MYH7B, ATP7B, ITPRIPL2, GON4L, NDUFS3, POLA2, ROM1, U2AF1, CNOT8, CDKN2AIP, LBP, DNAAF10, ATR, H2AX, GPAT2, ING1, NDUFS2, MCPH1,
NDUFS1, CHRNA4, MMP19, PPP1R2, FLT1, PRRG4, PCDHGA10, WFDC13, SEC24A, CYB561A3, HSPA14, DNAJC2, XKR7, TM7SF2, GPHN, PPHLN1, FAAP100, BABAM2, C2CD4A, PCDH17, PTRH2, RAB5IF, FDX2, MCTP1, CTCF,
DNAI2, VEGFB, MUCL3, ARFGAP1, SLU7, STT3B, RBCK1, PKP1, TRIM37, ARMC5, NPAS2, COL9A3, WDR83, MYL6B, HECTD1, GPR101, CD8A, LUC7L3, GYS2, TICRR, ADAM10, NTSR1, FLNB, TNPO3, NAA38,
SKP2, MCM3, TPTE2, PLCZ1, SLC20A1, C16orf54, SLC35A2, INTS11, TMCO6, C5orf52, CENPF, DNAJC17, MTCH1, PYDC1, ZNF517, NAA60, AP3M2, HDGFL3, IGSF1, KREMEN2, DDX4, VCP, PLPBP, MAGT1, CDK8,
TIMELESS, IPO8, NAA50, SNRK, RBMXL3, ZNF7, BPIFA1, CCDC71L, CAB39, FGF17, GGPS1, RXYLT1, CENPO, CNOT2, OXT, RNASEH2C, N4BP2L1, EMC6, GATAD1, FIGLA, ATP6V1D, GLI1, ATG12, INTS8, CCDC125,
TRAPPC2L, EDC3, HJV, DAAM2, CFAP298, TIMM50, SCO2, PCMTD2, NUGGC, TRIM39, CENATAC, PLAAT4, DMAC1, VPS54, PSMA3, NUBPL, ANP32E, KLHDC10, CYREN, H2AC8, LRWD1, DNASE1, FAT2, ELOA, RIF1,
C20orf144, USP14, L3MBTL4, SETX, SPINDOC, ARB2A, TRIM72, USP12, STIP1, CAMK2A, SLC6A5, FNBP1L, DGCR8, TMEM123, FBXO16, USP8, MEIS1, MGAT1, RBFA, HOXC6, POF1B, ARPC1B, NKAPD1, KATNIP, PHKG2,
CA7, CCDC70, LSM6, ERLIN2, MTHFSD, KCNB1, PRRC2C, DHX29, MPC1, MAPK8IP3, TRIM54, TP73, IL1R2, NELFCD, HMGCS1, MRPL13, CCND3, PTPA, MNX1, STC2, MIR1-1HG, FBXO33, POU3F3, FERMT3, ZFP42,
GMNN, WNT8A, SCNM1, TCEA1, COX11, NDUFB10, CDK6, ESX1, MYL6, SPTLC2, KIF3B, STX1B, UMOD, SEMA4F, MYH9, SDS, CUL2, METTL3, PELI3, MRPL28, CREBZF, LCP1, ABHD16B, GTF3C2, ZNF511,
EXTL3, SCAF4, CRYL1, SLC1A1, OR56B1, SYVN1, CDK5RAP1, GLYAT, MRPS35, PRIM1, PRPF19, NF2, CENPQ, HAO1, GLYR1, GSG1, TLR8, MED15, UNCX, AXIN1, KCTD13, COX5B, ZNF512, IL1RN, RALGDS,
EGR4, ARPP19, KIF2A, FHL3, ALPK2, LRCH4, FASTKD5, UBE2F, CCNF, PDIA6, GARIN5A, HSD17B10, MRPL21, MAP2K1, EIF2AK3, DDX42, CCNC, WARS2, NIPAL3, SNTB1, CNOT7, FANCD2OS, ZNF318, LHFPL2, H1-2,
TECPR2, PPIL2, ISCA2, SLC25A45, FBXO41, BMERB1, STX4, PRDM14, USP39, TSPAN17, CIMAP1A, PDRG1, ZNRD2, PRKAG1, SLC25A43, PLAC8L1, ZSCAN10, BRD7, GSX1, TOPBP1, PIK3R1, LIMD1, GSTA4, USP5, PAQR6,
TELO2, ERGIC3, C1QTNF8, CANX, SERP2, ABCC11, EPSTI1, ZNF407, FBXL17, RBKS, NR2C2, COL2A1, CLNS1A, SLC61A1, CCDC27, PTPN1, HAUS3, QRICH1, BCLAF3, COX7C, SLX4IP, OSBPL2, PRM2, OR4D9, PTGES3,
PDGFA, SOX3, FHIP2B, MED12, CUL5, CHD9, SLC22A11, IL40, NHERF2, MCM2, NFKBIL1, TNN, DISP3, SOCS3, TMEM101, DQX1, CCDC66, CALU, HMGCR, AHCYL2, ORC3, NDUFB9, SEZ6L2, RGS7BP, ADISSP,
AMZ1, MAD2L1BP, GCKR, DUSP1, CARS2, KCNK1, TK1, HRNR, KATNAL1, ENSA, IDO2, CPNE3, GPRC5D, KIF21B, NHLH1, WDHD1, PENK, KCMF1, USP3, ADCK1, BTNL9, FBXW7, ZNFX1, POLQ, DMTF1,
DARS2, MRPS31, ACTL6B, SLC39A7, LDLR, ELOB, ZNF620, UGP2, H1-5, PCDHA1, TRIM13, GABPA, ARR3, GOPC, AUTS2, BMP7, RNF144B, WDR82, ANKRD34A, ZNF12, TAMM41, WNT11, NDUFB11, LRRTM4, H4C7,
ZSCAN22, VPS25, DCUN1D5, CCDC88B, ITFG2, LRRC3B, HOXA10, H1-6, PTPN12, SACK1A, TMEM150A, MAP4, HACD3, SLC35A1, GPRIN1, TDRD3, PLAG1, TAF7L, FOXP2, CDK7, COA3, MRPL57, HAND1, SPTSSA, GNRH2,
RCE1, MORC4, WNT4, SINHCAF, SPARC, HTR1A, F12, SNW1, RIPOR3, MTUS2, CEMP1, GAPDH, LPCAT4, CEP250, M1AP, BSCL2, SPSB2, FAM89B, GFI1, TTLL10, BLM, MARS1, VPS52, TNFRSF11B, MUS81,
WRNIP1, NSUN4, FAIM2, PRDM11, C14orf132, CERT1, STX3, SSH3, KNSTRN, CDC25A, RAD51C, SEMG1, MANBAL, STAMBP, CABLES2, TBL1XR1, COX8A, ZNF638, ZFP64, EPDR1, PERP, CLCN4, RIPK2, LINC02898, CCDC32,
HNRNPU, KCNG3, LRRN4CL, APEX2, ZKSCAN1, KIAA2013, RFC2, SLC44A4, CIMIP2C, URAD, TLX2, MYRFL, MKKS, TCHP, AMFR, EPC1, UBN1, PRNP, BRMS1L, SHROOM4, EXOC6B, CDK5, ZAR1L, USP24, MFAP2,
ATOH8, CFL1, NCOA6, RFXAP, PLEKHB1, MARVELD2, CYB5R4, TSPAN2, HAVCR2, PTPRB, MAP3K12, CST6, GCLC, PTX4, MRC2, EMC7, AGO4, GTF2A1, SSRP1, BLOC1S1, KMT5A, SARNP, BRIX1, HCFC1, CCDC175,
NEK1, WFDC12, BMP10, MLIP, GDAP2, PARP4, NUDCD1, BEX4, VARS2, S100A14, HMGN5, PRKAR2B, CCP110, PLS3, DEFB116, CBLN4, VAMP8, SLC34A1, OR5D14, TSGA10, NSMCE2, RASGRP2, IFIT3, PLCB2, VSIG1,
FERD3L, LMO7, ENY2, SLC19A1, DNAJC5G, NAE1, PITPNB, NBN, C8orf58, GUK1, ERN2, B4GALNT1, FBXO36, RCBTB2, PKNOX2, SLC26A8, GALNT6, USP50, DYRK4, CLK2, SCNN1B, FAM131C, SEPHS2, TTF2, FANCC,
PLCB4, MRPL37, VRK1, RANBP3, TAFA1, VPS4B, DGAT2L6, SYNGR3, CIAO1, TNFRSF10C, SLC24A4, SLC26A7, SAMM50, SIX6, GSS, CIAPIN1, NUBP2, THAP3, C2orf42, ECE1, DCTN5, RACK1, TOMM20L, LHFPL4, ZGPAT,
PAQR7, ALK, CLSTN3, JPT2, KIAA1143, SULF2, ABCA3, BCKDK, EEF1G, DDX23, MKRN2, H2AC15, MPPED2, NCKAP5, OR14A2, MOS, GFER, DDX5, ZNF250, CATSPERT, NKAPL, SKP1, PPP2R5E, PNMA2, CDK1,
SLC6A14, STC1, MOB1A, CDC20B, CSN2, PRRC2A, TSR3, TENM4, LMO2, PPP1R11, PPIG, LIPT1, GRIPAP1, BAG5, NDUFA10, SRSF6, CNRIP1, PPT2, SMC6, TEX47, SLC25A15, CYP26B1, DNMT1, NEURL1B, SMOX,
LGALS12, MPIG6B, MAGEC3, AZIN1, PSMB6, MBIP, CNBD2, LRRC14B, TMEM186, ZNF831, LOXL1, COX6A2, BEST1, NRIP2, TNFRSF25, FAM217B, GGT7, RPA2, PTGDR2, GCLM, ZNF200, MIPEP, ACY3, VPS37C, DOCK5,
ACSM6, LEP, GSTK1, GJB7, RTRAF, UBL3, PNISR, ANKRD35, ARCN1, TOE1, FLYWCH1, TRPT1, LDLRAD4, EME2, IFITM1, ZDHHC24, HEBP1, SPRED2, SF3B2, MRRF, TFIP11, FOXK1, PANK2, PSEN1, OR5T1,
XRN1, INTS7, LRRN4, TNNC2, CRTC2, SYNCRIP, CYLC1, TPSG1, GCC1, SDHAF2, JRKL, RBL2, TUBB, DYNLL1, ERCC4, MSMO1, IL27, UBQLN3, STAT6, CHIA, TFR2, GCH1, TASOR, CDIPT, ARAP1,
EARS2, C6orf52, POLL, CD6, MARK2, CLHC1, TBX21, CIPC, CEP57, LPCAT3, PCGF6, ARL2, SLC26A4, CCAR2, MBLAC1, KIF17, PTPN14, PKMYT1, SMU1, DPF2, NME3, E2F7, CDCP2, RGS22, SRXN1,
S1PR2, FAM3D, PPA2, ACSM3, RNF40, MSH6, TRIM40, CCDC25, SATB1, DBX1, TENT5B, LYPLA1, IBA57, CD63, KNL1, FKBP6, RBFOX1, POT1, SLC48A1, PDE1B, SKA1, ACAA2, KDM5B, BRCC3, PLGRKT,
GTF2A2, SLC26A10P, PRSS21, SMC5, RB1CC1, MCM6, TSPAN18, BCS1L, TJAP1, PRSS36, TFCP2, ALG12, MINAR2, TRO, MTRF1, TSC22D4, GPR19, GPR22, CSTF1, SLC22A7, STK11, DHX40, PTPN6, FBXW11, SRP9,
BNIP5, HS6ST1, PRDM16, SPAG16, PLCB3, RTN3, MARCHF9, FANCB, TNPO1, SPATA2, METRN, CASS4, GZMK, AOC3, GIMAP8, TMEM203, MAGEE1, PRH2, NEDD1, CENPB, TMEM130, THSD1, LENEP, SELE, UQCC4,
SAMD9L, EML1, SAMD13, TGM6, DIPK1C, ST8SIA3, POC1B, FNDC4, HMMR, MPPE1, COPZ1, CNDP2, CDC42BPG, ATPSCKMT, ITPA, H3C10, PI4KB, ARID2, TOR3A, BABAM1, AMOT, NYAP2, ZSCAN2, SPIB, EVI2B,
FAM53A, RCHY1, S1PR3, TMEM59L, C5AR2, P2RY1, PTCH1, TMEM41B, PLIN4, PANX1, LPAR2, UTP3, PLD6, DCPS, NPHP3, TPRG1, B3GNT8, CDC42EP5, B4GALT1, EFNA2, ZNF792, G3BP2, CDKN2B, RPL10A, DPH1,
SUSD1, ACP4, POLR2H, VSTM2A, RPUSD3, UTP25, RAP1A, RPSA, LENG9, STRN4, SSR1, PTCHD3, MIA3, ZFP36, DSE, CXCL10, SHC3, PDCD11, SLMAP, MOCOS, DTL, NOP56, SEC61B, DEGS1, PPAT,
NCCRP1, CHD2, FAM219A, SURF6, HCFC2, JAKMIP3, NBAS, ICAM4, PEPD, MBD4, DDX19A, OGDH, ZNF782, CNOT4, LRCH3, NIT2, GPRIN3, DACT3, OR8A1, CDIN1, SSB, RUSC2, TLR4, CEP89, PRSS48,
NUDT5, STX6, CASP7, RBM20, ARL14, UBE2H, LMNB2, PIGO, EIF4E, UBE2E1, CBLB, CPD, DUSP14, EIF2B1, HERC5, SRSF12, MALT1, MLLT10, PTPN3, POLR1H, CCNT1, MYLK3, BZW1, AP1S2, QNG1,
YEATS2, MIOS, PTPRH, RGP1, NANOS2, IFT57, FLOT2, CRELD2, SAMD1, TMEM129, GUCY2D, LGALS4, SIGMAR1, SPATA31F1, CGGBP1, PTGS1, TPRA1, NUDT2, LINC02897, APOC3, CAPN12, ABCF3, CREBBP, DZIP1L, ATOSA,
GMFG, CDK5RAP3, ZNF615, APBB3, DPP9, TFDP2, BTBD2, SLC7A9, SFSWAP, STXBP5L, BFSP2, CYP2B6, CNFN, DMRTC2, GATAD2A, CCNP, PHF24, SLC9A9, CSTA, AFM, ZMYND15, ERI1, INPP1, SLC25A25, PLEKHF1,
NOL12, EIF3G, VWA5B2, CRYBG3, PLAUR, CMSS1, SMC4, TEAD1, NUMBL, ZFAND5, TENM3, COLGALT1, ERICH6, RBM19, GADD45B, KLF7, MED29, CHST8, CCDC144A, KCNN4, ENOPH1, PPP1R14A, SPEN, CCL21, CLEC4M,
RAPH1, UVSSA, TP63, NMNAT3, FBXO40, LINC02872, SPACA4, OPA1, SPARCL1, DMWD, RPS25, SPAG5, CFAP92, VSTM2B, FADD, CD200R1, SEC63, STOM, NOSIP, CLDN16, MAP6D1, CBY1, BICRA, STARD3, SAXO1,
TRAPPC11, NECTIN3, VWC2, UNC45B, PCCB, S1PR4, IFT81, SLC39A10, NCBP2, HSPBP1, TULP2, MECOM, FGFR3, NAPA, LHPP, KDR, SYNE4, FXYD7, TMEM14EP, C9orf78, TRAPPC8, CFAP20, UNC119B, USP16, POGLUT1,
ECT2, CLSTN2, ANXA7, FXYD3, PLEKHJ1, RPL12, LINGO2, DDIT4, WBP2NL, NDUFB5, ARMC8, KCTD1, CTNS, TMCC1, DDIT4L, PLPPR3, PAFAH1B3, NCKAP1, ACTL7A, ERBB2, CEP135, UBA5, SET, ZNF148, KIRREL2,
CCDC54, WWTR1, NAF1, CCDC158, CD79A, HMBS, YWHAE, KLK5, ANKRD10, USP22, DNAJB5, PPEF2, RASGRP4, NAA35, DUSP29, SLC15A2, PELO, KLF4, CCNE1, ANO5, COPG1, TGM4, TBC1D29P, NOPCHAP1, NXNL2,
TAPBP, WDR88, PPP1R15B, PLXDC1, ZNF226, POU2F2, FEZ1, GFI1B, LRFN3, GRIK5, TIMM13, ANKRD44, APOA5, BCAM, CERK, GHRL, RBP1, UTP6, SEC62, TP53I13, APOBEC3B, L3MBTL2, LRRC66, MSL2, LAMTOR5,
PALM, GALNT1, BLID, SLC35A5, SORBS1, ACP3, PTTG1IP, NIPA2, CMKLR1, IFT122, PSAP, NAAA, LRRC37B, CCNL1, SELENOV, TFDP1, TMED10, LSAMP, RAC1, PLXND1, CKS2, PPRC1, ALDH3A2, IGSF11, HAMP,
CREB3, PDHA2, MBNL1, MRAS, ETV2, MAPK14, HRCT1, FKBP14, AFP, CRX, SAXO5, ROMO1, IGF1R, TRIM33, LCOR, KAT7, THAP8, CLASRP, DMPK, SERP1, IFNL1, USP13, CDK2AP2, KCNA7, NR1I2,
QTRT1, KIR3DL2, RSU1, PHF2, DNAJB8, ALCAM, LNX1, FNBP4, CFAP44, SPTBN4, NDUFB6, EP300, MSS51, ASTE1, ZRANB2, SLC35G2, ATP1B3, KIF26B, CIMIP2B, LAMP3, EIF2AK2, TAF11, ADCY5, NOA1, FRMD3,
ATXN7L3, SPACA3, FOXL2, NSUN2, RBMS1, SLC41A3, DPF1, SUN2, CD47, TRH, CSK, TTYH1, SETD1B, NCAPH2, TLN1, TOP2B, HDAC10, AXL, ABTB1, MRPS30, MYO18A, ENHO, STRIP1, PLXNA1, RCL1,
REPS1, CFAP95, EOGT, NTN5, GYS1, GOLGB1, PRKACG, PLA1A, H2AZ1, CEBPA, SPINT2, RPL28, PFN2, BTD, ADSL, CUL4B, SLC12A8, BTAF1, ATP5F1D, TESK1, GRAP2, PKM, CEACAM7, PCSK7, RAD23A,
GRAMD1A, CTDNEP1, PXYLP1, RPS6KB1, TIGIT, SUPT20H, GTF2E1, TSTD2, RINL, KALRN, COPS3, EIF2A, TMEM143, FUS, ZMYND19, GALT, NPHS1, EIF3J, PTBP3, KCNMB3, TMEM39A, DLST, ZBTB14, RYR1, CBLC,
DHRS9, SIRT2, TMPRSS11A, IDNK, OR52B2, MPHOSPH10, FCGRT, PDCD2L, GAP43, FXYD1, ATIC, COPS2, CD200, TMPRSS7, KY, AFDN, IMP4, CD80, STAP1, HNRNPDL, RPLP0, GNA11, H1-8, MBD3, SIRT1,
HTR3C, CLIP3, USF3, SPSB4, GATA2, MLLT6, ACAP2, RPP25L, ATP13A1, KLF15, PARL, DBP, SAMD4B, ZXDC, PPP1R37, CNOT1, AGTR1, C19orf81, C1QTNF6, PIH1D1, DHDH, SSR3, C10orf55, RNF185, TRPM3,
SLC49A4, OSGEPL1, EIF1AX, TRIM59, MRPL1, SNX4, CEACAM4, CEP63, FBXO17, GP9, UROD, SNRPA, A4GNT, BBX, ABI3BP, TMEM160, DDX21, CASR, CCDC107, IQCB1, ZBTB20, HIF3A, SOD2, CLDN18, COL6A6,
NUDT16, TAF12, TAGLN3, TAF3, DOT1L, ACO2, ALDH1A1, CLDND1, PARN, CHST13, POLR2I, ZZZ3, OR2S2, LIG1, NXPE3, TAF10, NCK1, FAM221B, WDR37, MORC1, CD86, CDV3, NCBP1, SERF2, UROC1,
HACD2, SGTA, PRDM10, CARM1, SGF29, PKD2, RIC1, PSMD3, COL8A1, ILF3, CD22, C1orf115, KLF16, IRF2, CKM, GSK3B, TMEM108, UMPS, SCGB2B2, RBM33, TAF5L, SCN1B, ITGB5, RASA2, CLCC1,
COPS5, CA9, OTUD6B, PHLDB2, KPNA1, RHO, TADA2A, PARP14, COPS4, SAR1A, ADPRH, L3MBTL3, DPPA4, PRR23B, SCAF1, CYTH2, EFCC1, PSMD2, CFAP91, GNG8, E2F3, RAB6B, OVOL3, GRK7, CNBP,
SUZ12, EGLN2, EIF3M, ARL13B, TBC1D23, RNF4, GYG1, CHD1, EPHA6, ZNF618, ATP2C1, TAF4, VHL, SEC31A, FAM162A, CSNK2B, RABL3, RNF111, CCDC191, PDCD5, ZNF565, ZMYND11, SLFN11, PROS1, PGD,
CASP3, LINC01565, NOP9, EIF4G1, IDH3A, RIOX2, OSBPL11, CASP8, CDAN1, PPP2R2A, NSUN3, EIF3L, TAF7, COPS8, MED1, SEC23IP, CPOX, KAT2A, QTRT2, EIF3K, TADA2B, ENO1, EIF4A1, TADA1, TOP2A

Screen: Increased/decreased drug resistance in HEK293-A, Mutation: ZNF451 (ETG26036) KO|Etoposide 20.0 nM
Genes with negative Z-score confer ETO sensitivity upon KO in ZNF451 KO cells|Genes with a positive Z-score confer ETO resistance upon KO in ZNF451 KO cells
Cells: HEK293-A (Embryonic Kidney Cell Line)
Setup: Drug Exposure, 21 Days, Mutation: ZNF451 (ETG26036) KO|Etoposide 20.0 nM
Phenotype: response to chemicals
